CPC012 PC3 24H-BRD-K35483542-10.0
Homo sapiens, Enrichr library LINCS L1000 Chem Pert

Set type: genes differentially expressed after treatment with a drug or compound
Resource: https://clue.io/

Up-regulated or higher (7):
AKT1 ACSF2 KIF5C PAX4 HAVCR1 CDKN2D DTNA

Down-regulated or lower (16):
- ARHGAP25 (Rho GTPase activating protein 25)
- HFE (homeostatic iron regulator)
- AKR1C1 (aldo-keto reductase family 1 member C1)
- CYP2E1 (cytochrome P450 family 2 subfamily E member 1)
- CEP85 (centrosomal protein 85)
- PCLAF (PCNA clamp associated factor)
- PPAT (phosphoribosyl pyrophosphate amidotransferase)
- ELAVL1 (ELAV like RNA binding protein 1)
- MPP3 (MAGUK p55 scaffold protein 3)
- CACNB2 (calcium voltage-gated channel auxiliary subunit beta 2)
- CCND1 (cyclin D1)
- LINC01565 (long independently transcribed non-coding RNA 1565)
- IGFBP1 (insulin like growth factor binding protein 1)
- AURKA (aurora kinase A)
- DIAPH1 (diaphanous related formin 1)
- ABCA6 (ATP binding cassette subfamily A member 6)
